PGBD4
Homo sapiens, CM4AI KOLF21J CRISPRi Gene Perturbation Atlas, Harmonizome

Up-regulated genes (228):
ABCA9 ACOT2 ACP7 ACTN3 ACTR3C ADAM2 ADIRF AKR1C2 ALPK1 ANGEL2 ANKRD52 ANKRD53 APOD ARHGAP30 ARID1B ASIC3 ASPA ATAD3A BARX2 BAZ2A BFSP2 BOD1L2 C15orf62 C16orf86 C20orf204
C5orf46 CACNG3 CAPSL CARD9 CCR8 CD1D CD200R1 CD22 CD38 CD6 CD7 CD79B CHCHD10 CHRNA1 CHST14 CIMIP2B CLEC3A CMTM2 CMTM5 CNFN CNKSR2 CPB1 CPED1 CPNE8 CPO
CTAGE9 CTF1 CTSF CXCL16 CYSRT1 DBT DCST1 DEFB131B DKK1 DUXB EGFLAM ERAP2 ERAS ERFL FAM153A FAM228A FAM240C FGF8 FIGLA FMOD FNDC1 G2E3 GABRA6 GARIN1A GATA4
GFM1 GJA4 GNG8 GNGT2 GOLGA8M GPC2 GPR34 GRHPR GRSF1 GRXCR1 GSTT2 GSTT2B HBA2 HCST HEPN1 HMGCLL1 HMGN3 HORMAD2 IDI2 IFITM10 IL16 IL31RA INSL3 ISLR2 KCNA7
KCNK7 KIAA1328 KIRREL2 KLF13 KLF4 KLHL9 LAMB3 LCNL1 LECT2 LGALS2 LHX2 LHX3 LILRB3 LIPH LPA LRMDA LRRC8E LST1 LTF LY6K LY6L MAB21L1 MAEL MED11 MEPE
MIA MICAL2 MYBBP1A MYH13 NBPF12 NDRG2 NELL1 NIBAN3 NICN1 NKX3-1 NMUR1 NOPCHAP1 NPIPA8 OIT3 OR10A6 OR1C1 OR56B1 OR6B1 OR9Q1 OSBPL11 OTP OVGP1 OVOL1 P2RX2 P2RY2
PARVG PCDHA11 PCDHB11 PCYOX1L PDE4B PGBD1 PIK3R5 PLA2G6 PNMA8B PPP2R1B PROS1 PSMA6 PTGS2 PTPN22 RAD51AP1 RFPL2 RFXAP RGMA RGPD3 RHOJ RIPPLY2 RNF128 RNF39 RPS11 RUMY4
SCTR SDSL SEC24D SEC61G SELENBP1 SF3A3 SHBG SIX1 SLC22A1 SLC25A31 SLC2A11 SLC2A5 SLC39A12 SLC39A4 SLC6A17 SNX12 SPMIP10 SPRED1 ST18 ST3GAL2 STAB1 STAT5A STKLD1 STMND1 SVOP
TAFA3 TBC1D26 TDRD10 THTPA TIGD3 TMC2 TMDD1 TMEM86A TMEM88 TMPRSS4 TNFSF18 TPPP2 TPTE TRPV3 TRPV6 TSKS TTC16 TUBB1 TUBB3 UHMK1 VIRMA VTN VWA3A WDR38 XCL2
ZBED4 ZC3H11D ZNF804B
